Gene set: CPC016 A549 6H-malonoben-10.0
Species: Homo sapiens
Database: Enrichr library LINCS L1000 Chem Pert
Set type: genes differentially expressed after treatment with a drug or compound
Resource: https://clue.io/

Up-regulated or higher (100):
- IFNGR1 (interferon gamma receptor 1)
- RFC5 (replication factor C subunit 5)
- TJAP1 (tight junction associated protein 1)
- ABCF2 (ATP binding cassette subfamily F member 2)
- CCND2 (cyclin D2)
- KDM4B (lysine demethylase 4B)
- PPFIBP2 (PPFIB scaffold protein 2)
- DEFB1 (defensin beta 1)
- CBLL1 (Cbl proto-oncogene like 1)
- RRP1B (ribosomal RNA processing 1B)
- ITPR1 (inositol 1,4,5-trisphosphate receptor type 1)
- ATP6V0A1 (ATPase H+ transporting V0 subunit a1)
- CPD (carboxypeptidase D)
- CCNC (cyclin C)
- CLCNKB (chloride voltage-gated channel Kb)
- IGFALS (insulin like growth factor binding protein acid labile subunit)
- IL12A (interleukin 12A)
- ITGB1BP1 (integrin subunit beta 1 binding protein 1)
- FAM149B1 (family with sequence similarity 149 member B1)
- ALOX5AP (arachidonate 5-lipoxygenase activating protein)
- C2CD5 (C2 calcium dependent domain containing 5)
- PRCP (prolylcarboxypeptidase)
- PHKB (phosphorylase kinase regulatory subunit beta)
- TAPBPL (TAP binding protein like)
- PPIC (peptidylprolyl isomerase C)
- EN2 (engrailed homeobox 2)
- SLC5A6 (solute carrier family 5 member 6)
- NOS3 (nitric oxide synthase 3)
- USP15 (ubiquitin specific peptidase 15)
- ZBTB24 (zinc finger and BTB domain containing 24)
- UBQLN2 (ubiquilin 2)
- FPGS (folylpolyglutamate synthase)
- ATP2B1 (ATPase plasma membrane Ca2+ transporting 1)
- TAF6 (TATA-box binding protein associated factor 6)
- PKLR (pyruvate kinase L/R)
- PLCE1 (phospholipase C epsilon 1)
- WFDC8 (WAP four-disulfide core domain 8)
- ATP1A1 (ATPase Na+/K+ transporting subunit alpha 1)
- RPA2 (replication protein A2)
- GRM5 (glutamate metabotropic receptor 5)
- ABCA4 (ATP binding cassette subfamily A member 4)
- JPT2 (Jupiter microtubule associated homolog 2)
- KDM4A (lysine demethylase 4A)
- ADRA2B (adrenoceptor alpha 2B)
- DPYSL4 (dihydropyrimidinase like 4)
- CDH3 (cadherin 3)
- IGF1R (insulin like growth factor 1 receptor)
- ADH5 (alcohol dehydrogenase 5 (class III), chi polypeptide)
- DECR2 (2,4-dienoyl-CoA reductase 2)
- CEP76 (centrosomal protein 76)
- REEP4 (receptor accessory protein 4)
- MLEC (malectin)
- C11orf71 (chromosome 11 open reading frame 71)
- CCL25 (C-C motif chemokine ligand 25)
- CYP2W1 (cytochrome P450 family 2 subfamily W member 1)
- KLHL20 (kelch like family member 20)
- HUNK (hormonally up-regulated Neu-associated kinase)
- HBB (hemoglobin subunit beta)
- ITGA4 (integrin subunit alpha 4)
- NAP1L1 (nucleosome assembly protein 1 like 1)
- PAX4 (paired box 4)
- CA4 (carbonic anhydrase 4)
- CDK8 (cyclin dependent kinase 8)
- AAGAB (alpha and gamma adaptin binding protein)
- PRPSAP2 (phosphoribosyl pyrophosphate synthetase associated protein 2)
- GPATCH1 (G-patch domain containing 1)
- TANC2 (tetratricopeptide repeat, ankyrin repeat and coiled-coil containing 2)
- PRAMEF11 (PRAME family member 11)
- NPEPL1 (aminopeptidase like 1)
- NPAS2 (neuronal PAS domain protein 2)
- KCNK15 (potassium two pore domain channel subfamily K member 15)
- NRF1 (nuclear respiratory factor 1)
- ZNF132 (zinc finger protein 132)
- HAX1 (HCLS1 associated protein X-1)
- MYCBP2 (MYC binding protein 2)
- HLA-C (major histocompatibility complex, class I, C)
- IL22RA1 (interleukin 22 receptor subunit alpha 1)
- DLEC1 (DLEC1 cilia and flagella associated protein)
- TM9SF1 (transmembrane 9 superfamily member 1)
- PIGF (phosphatidylinositol glycan anchor biosynthesis class F)
- MAGOHB (mago homolog B, exon junction complex subunit)
- ARID4B (AT-rich interaction domain 4B)
- TBC1D1 (TBC1 domain family member 1)
- GLUL (glutamate-ammonia ligase)
- NPRL3 (NPR3 like, GATOR1 complex subunit)
- MVB12B (multivesicular body subunit 12B)
- ADCY2 (adenylate cyclase 2)
- ARHGAP19 (Rho GTPase activating protein 19)
- HUS1 (HUS1 checkpoint clamp component)
- SOS2 (SOS Ras/Rho guanine nucleotide exchange factor 2)
- XK (X-linked Kx blood group antigen, Kell and VPS13A binding protein)
- FGFR4 (fibroblast growth factor receptor 4)
- LDB3 (LIM domain binding 3)
- FBXO9 (F-box protein 9)
- TAF5 (TATA-box binding protein associated factor 5)
- PHKA1 (phosphorylase kinase regulatory subunit alpha 1)
- CEP72 (centrosomal protein 72)
- COCH (cochlin)
- PPP2R5D (protein phosphatase 2 regulatory subunit B'delta)
- ASRGL1 (asparaginase and isoaspartyl peptidase 1)

Down-regulated or lower (79):
- PHGDH (phosphoglycerate dehydrogenase)
- CADM4 (cell adhesion molecule 4)
- CCR3 (C-C motif chemokine receptor 3)
- AIMP2 (aminoacyl tRNA synthetase complex interacting multifunctional protein 2)
- ATF4 (activating transcription factor 4)
- DCAF6 (DDB1 and CUL4 associated factor 6)
- KNOP1 (lysine rich nucleolar protein 1)
- DNAJC1 (DnaJ heat shock protein family (Hsp40) member C1)
- C9 (complement C9)
- ESS2 (ess-2 spliceosome associated protein)
- FAM120A (family with sequence similarity 120 member A)
- DEPDC1 (DEP domain containing 1)
- C14orf93 (chromosome 14 open reading frame 93)
- AKR1C1 (aldo-keto reductase family 1 member C1)
- DNASE1L1 (deoxyribonuclease 1 like 1)
- H3C12 (H3 clustered histone 12)
- CUL4B (cullin 4B)
- MELK (maternal embryonic leucine zipper kinase)
- DHRS2 (dehydrogenase/reductase 2)
- DSG2 (desmoglein 2)
- FAM131B (family with sequence similarity 131 member B)
- COG7 (component of oligomeric golgi complex 7)
- COL18A1 (collagen type XVIII alpha 1 chain)
- CLEC1B (C-type lectin domain family 1 member B)
- CAPZB (capping actin protein of muscle Z-line subunit beta)
- ACYP2 (acylphosphatase 2)
- CD86 (CD86 molecule)
- CCL22 (C-C motif chemokine ligand 22)
- CASP10 (caspase 10)
- BNC2 (basonuclin zinc finger protein 2)
- NR2E1 (nuclear receptor subfamily 2 group E member 1)
- HNRNPH2 (heterogeneous nuclear ribonucleoprotein H2)
- ABHD5 (abhydrolase domain containing 5, lysophosphatidic acid acyltransferase)
- BLOC1S1 (biogenesis of lysosomal organelles complex 1 subunit 1)
- ZNF862 (zinc finger protein 862)
- ATRX (ATRX chromatin remodeler)
- CD8A (CD8 subunit alpha)
- ATP5MG (ATP synthase membrane subunit g)
- C6orf62 (chromosome 6 open reading frame 62)
- ACSL5 (acyl-CoA synthetase long chain family member 5)
- ZNF821 (zinc finger protein 821)
- BTC (betacellulin)
- TUBB6 (tubulin beta 6 class V)
- NR2C2 (nuclear receptor subfamily 2 group C member 2)
- CFAP68 (cilia and flagella associated protein 68)
- DHRS9 (dehydrogenase/reductase 9)
- PWP1 (PWP1 homolog, endonuclein)
- ANKRA2 (ankyrin repeat family A member 2)
- DNPH1 (2'-deoxynucleoside 5'-phosphate N-hydrolase 1)
- B3GALT1 (beta-1,3-galactosyltransferase 1)
- ALDOA (aldolase, fructose-bisphosphate A)
- CEP135 (centrosomal protein 135)
- BBS4 (Bardet-Biedl syndrome 4)
- ASGR2 (asialoglycoprotein receptor 2)
- RARB (retinoic acid receptor beta)
- ELAVL4 (ELAV like RNA binding protein 4)
- DKC1 (dyskerin pseudouridine synthase 1)
- AMZ2 (archaelysin family metallopeptidase 2)
- ALDH6A1 (aldehyde dehydrogenase 6 family member A1)
- RNH1 (ribonuclease/angiogenin inhibitor 1)
- SKIC2 (SKI2 subunit of superkiller complex)
- EED (embryonic ectoderm development)
- CTRB2 (chymotrypsinogen B2)
- APOC4 (apolipoprotein C4)
- PAPPA2 (pappalysin 2)
- AHNAK (AHNAK nucleoprotein)
- CNPPD1 (cyclin Pas1/PHO80 domain containing 1)
- CAPNS1 (calpain small subunit 1)
- LST1 (leukocyte specific transcript 1)
- CCNL2 (cyclin L2)
- CASP3 (caspase 3)
- CCL18 (C-C motif chemokine ligand 18)
- HSPH1 (heat shock protein family H (Hsp110) member 1)
- CDKN1C (cyclin dependent kinase inhibitor 1C)
- CRYZ (crystallin zeta)
- APPBP2 (amyloid beta precursor protein binding protein 2)
- ZNF91 (zinc finger protein 91)
- PNLIPRP2 (pancreatic lipase related protein 2 (gene/pseudogene))
- CTNND1 (catenin delta 1)
